# CPC004 HA1E 24H-rs 39604 hydrochloride-10.0

Organism: Homo sapiens
Source: Enrichr library LINCS L1000 Chem Pert
Set type: genes differentially expressed after treatment with a drug or compound
Resource: https://clue.io/

Up-regulated or higher (93):
- AAK1 (AP2 associated kinase 1)
- ABHD6 (abhydrolase domain containing 6, acylglycerol lipase)
- ABL1 (ABL proto-oncogene 1, non-receptor tyrosine kinase)
- ACSF2 (acyl-CoA synthetase family member 2)
- ACTL7A (actin like 7A)
- ADAM28 (ADAM metallopeptidase domain 28)
- ADRA1A (adrenoceptor alpha 1A)
- AHCYL2 (adenosylhomocysteinase like 2)
- ALDH1A3 (aldehyde dehydrogenase 1 family member A3)
- ARHGAP28 (Rho GTPase activating protein 28)
- ARHGEF10 (Rho guanine nucleotide exchange factor 10)
- ARID3B (AT-rich interaction domain 3B)
- ATF2 (activating transcription factor 2)
- ATXN7L1 (ataxin 7 like 1)
- BATF (basic leucine zipper ATF-like transcription factor)
- BIN3 (bridging integrator 3)
- BMP3 (bone morphogenetic protein 3)
- CA12 (carbonic anhydrase 12)
- CACNA1F (calcium voltage-gated channel subunit alpha1 F)
- CACYBP (calcyclin binding protein)
- CAPNS1 (calpain small subunit 1)
- CAPRIN1 (cell cycle associated protein 1)
- CBFA2T2 (CBFA2/RUNX1 partner transcriptional co-repressor 2)
- CCDC144A (coiled-coil domain containing 144A)
- CCL25 (C-C motif chemokine ligand 25)
- CDK2 (cyclin dependent kinase 2)
- CDK4 (cyclin dependent kinase 4)
- CHRDL1 (chordin like 1)
- CIB2 (calcium and integrin binding family member 2)
- CIZ1 (CDKN1A interacting zinc finger protein 1)
- CLASP2 (cytoplasmic linker associated protein 2)
- CLCN7 (Cl-/H+ antiporter 7)
- CLPX (caseinolytic mitochondrial matrix peptidase chaperone subunit X)
- CLTA (clathrin light chain A)
- COX7A2 (cytochrome c oxidase subunit 7A2)
- COX7B (cytochrome c oxidase subunit 7B)
- CR2 (complement C3d receptor 2)
- CRISP3 (cysteine rich secretory protein 3)
- CRK (CRK proto-oncogene, adaptor protein)
- DLGAP1 (DLG associated protein 1)
- DNAJC9 (DnaJ heat shock protein family (Hsp40) member C9)
- DPF2 (double PHD fingers 2)
- DSG2 (desmoglein 2)
- DTL (denticleless E3 ubiquitin protein ligase adapter)
- ELP4 (elongator acetyltransferase complex subunit 4)
- ENPP1 (ectonucleotide pyrophosphatase/phosphodiesterase 1)
- EP400 (E1A binding protein p400)
- GABRP (gamma-aminobutyric acid type A receptor subunit pi)
- GFPT1 (glutamine--fructose-6-phosphate transaminase 1)
- GMNN (geminin DNA replication inhibitor)
- GMPPA (GDP-mannose pyrophosphorylase A)
- GNB5 (G protein subunit beta 5)
- GOLGA2 (golgin A2)
- GPR12 (G protein-coupled receptor 12)
- GPRASP3 (G protein-coupled receptor associated sorting protein family member 3)
- GRM4 (glutamate metabotropic receptor 4)
- HERC5 (HECT and RLD domain containing E3 ubiquitin protein ligase 5)
- HS3ST1 (heparan sulfate-glucosamine 3-sulfotransferase 1)
- IFT81 (intraflagellar transport 81)
- IL16 (interleukin 16)
- IL22RA1 (interleukin 22 receptor subunit alpha 1)
- KBTBD11 (kelch repeat and BTB domain containing 11)
- KCNK5 (potassium two pore domain channel subfamily K member 5)
- KCNS3 (potassium voltage-gated channel modifier subfamily S member 3)
- L1CAM (L1 cell adhesion molecule)
- LHX1 (LIM homeobox 1)
- LIMK2 (LIM domain kinase 2)
- LOX (lysyl oxidase)
- MACF1 (microtubule actin crosslinking factor 1)
- MAN2B1 (mannosidase alpha class 2B member 1)
- MAP4K5 (mitogen-activated protein kinase kinase kinase kinase 5)
- MSH6 (mutS homolog 6)
- NAXD (NAD(P)HX dehydratase)
- NFATC3 (nuclear factor of activated T cells 3)
- NFIB (nuclear factor I B)
- NOTCH1 (notch receptor 1)
- NRF1 (nuclear respiratory factor 1)
- NRL (neural retina leucine zipper)
- OTOF (otoferlin)
- PLPBP (pyridoxal phosphate binding protein)
- PMAIP1 (phorbol-12-myristate-13-acetate-induced protein 1)
- PNOC (prepronociceptin)
- PPP1R9A (protein phosphatase 1 regulatory subunit 9A)
- PRPF18 (pre-mRNA processing factor 18)
- PTK2B (protein tyrosine kinase 2 beta)
- RASA1 (RAS p21 protein activator 1)
- RPL39L (ribosomal protein L39 like)
- SERPINA6 (serpin family A member 6)
- SMC1A (structural maintenance of chromosomes 1A)
- STK10 (serine/threonine kinase 10)
- TAPBPL (TAP binding protein like)
- ULK2 (unc-51 like autophagy activating kinase 2)
- WSB1 (WD repeat and SOCS box containing 1)

Down-regulated or lower (65):
- FOXG1 (forkhead box G1)
- AAMDC (adipogenesis associated Mth938 domain containing)
- BZW1 (basic leucine zipper and W2 domains 1)
- DKK3 (dickkopf Wnt signaling pathway inhibitor 3)
- FLJ42627 (uncharacterized LOC645644)
- AP3D1 (adaptor related protein complex 3 subunit delta 1)
- C2CD2 (C2 calcium dependent domain containing 2)
- GTSE1 (G2 and S-phase expressed 1)
- CRX (cone-rod homeobox)
- ADAM17 (ADAM metallopeptidase domain 17)
- CCDC81 (coiled-coil domain containing 81)
- DUT (deoxyuridine triphosphatase)
- B4GALT1 (beta-1,4-galactosyltransferase 1)
- DOCK2 (dedicator of cytokinesis 2)
- GPR176 (G protein-coupled receptor 176)
- ASMTL-AS1 (ASMTL antisense RNA 1)
- ZNF768 (zinc finger protein 768)
- LDAH (lipid droplet associated hydrolase)
- CACNA1A (calcium voltage-gated channel subunit alpha1 A)
- ATP5MJ (ATP synthase membrane subunit j)
- ADRB2 (adrenoceptor beta 2)
- BTBD3 (BTB domain containing 3)
- XBP1 (X-box binding protein 1)
- CREBBP (CREB binding lysine acetyltransferase)
- ADM (adrenomedullin)
- EIF3M (eukaryotic translation initiation factor 3 subunit M)
- GRN (granulin precursor)
- FRZB (frizzled related protein)
- ADCY2 (adenylate cyclase 2)
- NOLC1 (nucleolar and coiled-body phosphoprotein 1)
- BEND5 (BEN domain containing 5)
- PGRMC1 (progesterone receptor membrane component 1)
- ATP2A3 (ATPase sarcoplasmic/endoplasmic reticulum Ca2+ transporting 3)
- DRAP1 (DR1 associated protein 1)
- RB1 (RB transcriptional corepressor 1)
- DYRK1B (dual specificity tyrosine phosphorylation regulated kinase 1B)
- PTPRC (protein tyrosine phosphatase receptor type C)
- KCTD5 (potassium channel tetramerization domain containing 5)
- CHEK1 (checkpoint kinase 1)
- SLC5A6 (solute carrier family 5 member 6)
- ZNF862 (zinc finger protein 862)
- FEN1 (flap structure-specific endonuclease 1)
- CDK19 (cyclin dependent kinase 19)
- APC2 (APC regulator of Wnt signaling pathway 2)
- KDM5B (lysine demethylase 5B)
- CFLAR (CASP8 and FADD like apoptosis regulator)
- KRT12 (keratin 12)
- ESRRA (estrogen related receptor alpha)
- CERS4 (ceramide synthase 4)
- ACKR1 (atypical chemokine receptor 1 (Duffy blood group))
- CDK5RAP3 (CDK5 regulatory subunit associated protein 3)
- BRD4 (bromodomain containing 4)
- BEX4 (brain expressed X-linked 4)
- CIB2 (calcium and integrin binding family member 2)
- CATSPERG (catsper channel auxiliary subunit gamma)
- ZNF821 (zinc finger protein 821)
- AKR1C1 (aldo-keto reductase family 1 member C1)
- ADSS2 (adenylosuccinate synthase 2)
- CTBS (chitobiase)
- EIF1 (eukaryotic translation initiation factor 1)
- CXCR3 (C-X-C motif chemokine receptor 3)
- TNFRSF4 (TNF receptor superfamily member 4)
- TSKU (tsukushi, small leucine rich proteoglycan)
- ZNF83 (zinc finger protein 83)
- ATP2B1 (ATPase plasma membrane Ca2+ transporting 1)
